Organism: Homo sapiens
Source: Harmonizome dataset Tahoe Therapeutics Tahoe 100M Perturbation Atlas
Set type: drug perturbation
Association: gene-drug perturbation associations by differential expression of gene following drug perturbation
Measurement: gene expression by RNA-seq

Increased expression (100):
KRT17, MCTP1, GAPDH, ERRFI1, GBE1, ERC2, TXNRD1, RND3, P4HA1, NDRG1, FTL, SPAG9, NAMPT, OXSR1, TSC22D2, FN1, DSCAM, TUSC3, SQSTM1, RAP1B, FBXW7, PTPN12, ATP1B1, PAN3, B2M,
RICTOR, MT2A, STK17A, PDE4D, VIM, TXNIP, EP300, GOLGA4, P4HB, ELOF1, ESYT2, STC1, KIF5B, FAM13A, PDIA3, RORA, SERPINE2, MAGI2, ZBTB43, HSP90AA1, TPD52, MBNL2, MMAB, FMNL2, PTK2,
KDM6A, MXD1, GPC6, UBE2H, GNAS, PPFIBP1, MAP1LC3B, ARHGEF12, SRPK2, YTHDC1, RPS27A, LDHA, ELL2, RBPJ, XDH, NEDD4L, SEPTIN2, S100P, KYNU, RUNX1, DYRK1A, ARL15, AKAP13, POLR2A, TRIO,
SLC2A3, RNF24, AKR1C1, KMT2C, GOLGB1, FOSL1, JMJD1C, KLF6, OSBPL9, EGLN3, SBNO1, CREBRF, ZEB1, SDC4, EIF4G3, RSAD2, POLR2B, AGO3, SRSF11, PNRC1, BTG1, DTNA, PTTG1IP, OSBP, SLC38A2

Decreased expression (100):
- LMO7 (LIM domain 7)
- BACE2 (beta-secretase 2)
- ITGA2 (integrin subunit alpha 2)
- SEMA3C (semaphorin 3C)
- ERO1A (endoplasmic reticulum oxidoreductase 1 alpha)
- ATOSA (atos homolog A)
- MGAT5 (alpha-1,6-mannosylglycoprotein 6-beta-N-acetylglucosaminyltransferase)
- MUC16 (mucin 16, cell surface associated)
- IGF1R (insulin like growth factor 1 receptor)
- SAMD4A (sterile alpha motif domain containing 4A)
- CEMIP (cell migration inducing hyaluronidase 1)
- ASPH (aspartate beta-hydroxylase)
- SVIL (supervillin)
- CAPN2 (calpain 2)
- RBM47 (RNA binding motif protein 47)
- PTPRM (protein tyrosine phosphatase receptor type M)
- LAMC2 (laminin subunit gamma 2)
- MAML3 (mastermind like transcriptional coactivator 3)
- PITPNC1 (phosphatidylinositol transfer protein cytoplasmic 1)
- SLC7A2 (solute carrier family 7 member 2)
- CYP3A5 (cytochrome P450 family 3 subfamily A member 5)
- NPEPPS (aminopeptidase puromycin sensitive)
- EGFR (epidermal growth factor receptor)
- LIMCH1 (LIM and calponin homology domains 1)
- MYO1E (myosin IE)
- IGFBP3 (insulin like growth factor binding protein 3)
- MACC1 (MET transcriptional regulator MACC1)
- ABHD17C (abhydrolase domain containing 17C, depalmitoylase)
- LGALS3 (galectin 3)
- OSMR (oncostatin M receptor)
- KATNBL1 (katanin regulatory subunit B1 like 1)
- TJP1 (tight junction protein 1)
- MAN2A1 (mannosidase alpha class 2A member 1)
- ZNF638 (zinc finger protein 638)
- SAMD12 (sterile alpha motif domain containing 12)
- CUX1 (cut like homeobox 1)
- AGAP1 (ArfGAP with GTPase domain, ankyrin repeat and PH domain 1)
- ANTXR2 (ANTXR cell adhesion molecule 2)
- PMEPA1 (prostate transmembrane protein, androgen induced 1)
- INPP4B (inositol polyphosphate-4-phosphatase type II B)
- ANKRD36C (ankyrin repeat domain 36C)
- NCOR2 (nuclear receptor corepressor 2)
- SOX4 (SRY-box transcription factor 4)
- KIF13B (kinesin family member 13B)
- MEF2A (myocyte enhancer factor 2A)
- ATP2C2 (ATPase secretory pathway Ca2+ transporting 2)
- NEBL (nebulette)
- PAG1 (phosphoprotein membrane anchor with glycosphingolipid microdomains 1)
- GULP1 (GULP PTB domain containing engulfment adaptor 1)
- TGFA (transforming growth factor alpha)
- IGF2 (insulin like growth factor 2)
- MAML2 (mastermind like transcriptional coactivator 2)
- CNKSR3 (CNKSR family member 3)
- TJP2 (tight junction protein 2)
- ZNF292 (zinc finger protein 292)
- MYO5C (myosin VC)
- MDM2 (MDM2 proto-oncogene)
- MAFK (MAF bZIP transcription factor K)
- APBB2 (amyloid beta precursor protein binding family B member 2)
- FOSL2 (FOS like 2, AP-1 transcription factor subunit)
- PARD3 (par-3 family cell polarity regulator)
- PLSCR1 (phospholipid scramblase 1)
- PARP4 (poly(ADP-ribose) polymerase family member 4)
- TMEM165 (transmembrane protein 165)
- TMPRSS4 (transmembrane serine protease 4)
- RALA (RAS like proto-oncogene A)
- FBXO11 (F-box protein 11)
- PPP2R2A (protein phosphatase 2 regulatory subunit Balpha)
- SMOC1 (SPARC related modular calcium binding 1)
- FNDC3B (fibronectin type III domain containing 3B)
- PER1 (period circadian regulator 1)
- PTPRK (protein tyrosine phosphatase receptor type K)
- BMAL2 (basic helix-loop-helix ARNT like 2)
- RAD51B (RAD51 paralog B)
- HS6ST3 (heparan sulfate 6-O-sulfotransferase 3)
- HMGA2 (high mobility group AT-hook 2)
- FOXP1 (forkhead box P1)
- PPP2R2C (protein phosphatase 2 regulatory subunit Bgamma)
- PTMA (prothymosin alpha)
- IWS1 (interacts with SUPT6H, CTD assembly factor 1)
- TCF12 (transcription factor 12)
- ETV6 (ETS variant transcription factor 6)
- CLDN7 (claudin 7)
- CDK14 (cyclin dependent kinase 14)
- XPO1 (exportin 1)
- SEMA3A (semaphorin 3A)
- RPL4 (ribosomal protein L4)
- FAM107B (family with sequence similarity 107 member B)
- ATF6 (activating transcription factor 6)
- NF1 (neurofibromin 1)
- CD2AP (CD2 associated protein)
- CEMIP2 (cell migration inducing hyaluronidase 2)
- ACTN4 (actinin alpha 4)
- PPP6R3 (protein phosphatase 6 regulatory subunit 3)
- STAT1 (signal transducer and activator of transcription 1)
- SERINC3 (serine incorporator 3)
- ERBIN (erbb2 interacting protein)
- USP6NL (USP6 N-terminal like)
- MON2 (MON2 regulator of endosome-to-Golgi trafficking)
- PCNX1 (pecanex 1)

Gene list: Ouabain (Octahydrate)_NCI-H2122
Ouabain (Octahydrate) perturbation in NCI-H2122 cell line (Tahoe Therapeutics)
